Gene set: PROKR2 knockdown 96h PC3
Species: Homo sapiens
Database: Enrichr library L1000 Kinase and GPCR Perturbations
Set type: genes differentially expressed after knockdown, knockout, mutation or overexpression of the named gene
Resource: https://clue.io/

Up-regulated or higher (300):
NDST1, THAP9, SNTG2, ORC4, JCHAIN, ZNF671, ABL1, LINC00328, ANK2, WAC, TAF5, PHF21A, PKD2L2, MAP3K3, MYF6, TRDV3, RDX, ZFYVE9, FBXL5, DNAJC28, FOXD3, HTR2B, IRGQ, NPHP1, NLRP1,
PNPLA4, HRK, GNGT1, SNHG20, PTGIR, GNAT1, H2AC18, MSH3, PRKCE, METTL8, CRYZL1, EPB41L4B, RNF13, KIR2DL3, LRP12, PANX1, GUF1, ETAA1, FKBP14, DNAI2, SSTR4, BLCAP, KDM8, RHOT1, OPRD1,
BRDT, SOX1, TRPC4, URI1, TMEM268, BTG2, ACTR5, GMPS, GRIA1, COQ8B, RFX1, GALR2, ZSCAN12, AKT2, KIF11, CD70, ZMYND10, PPP1R26, UTF1, ELOB, MYO7B, MTCL2, NOL12, LSR, SEC14L3,
CGGBP1, EFL1, FSCN2, SERPINA3, TPTE, FGF8, NOVA2, SNHG3, NDUFS7, MRPS10, CHRNB4, FAM120C, GARNL3, ST8SIA2, TMEM143, ZNF500, SOHLH2, IL36A, SAA3P, LYRM2, CEP290, CCDC181, MCF2L2, IKZF2, DHRS12,
RFX3, GRIP1, MAGEL2, AMHR2, SYNC, GH2, KLHL1, MUSK, FOXB1, LINC00837, AGBL3, VPS50, SLCO2A1, STK25, MSH6, IGKV4-1, MAP3K20, TMEM127, CD164, DNPEP, MRPL22, CDY1, CHRM4, KIR2DS4, LAMTOR5,
LOC100130331, RXFP3, CARD14, ZC3H12A, ASCL3, RNPS1, DIDO1, EPHA3, GSC2, MDM2, IPO8, SRR, FERMT2, PSME4, ACTA1, RPL32, PDCL, LIG4, ZXDB, RYBP, TNP2, KIR3DL1, GNPAT, GRTP1, GGPS1,
GBX1, RNF32, ZNF492, LOC729799, IPO7, NKX3-2, DDX27, NPVF, H4C7, WWC2, EVI2B, RAE1, DUS4L, PLEKHA1, NEIL1, CDK17, SNCA, ZMAT4, CCT8L2, LIMS3, TNNI3K, AP3B2, SORCS3, TDRD3, PCDHGA11,
PRKAG2, FASTKD2, H1-4, PLA2G2E, SACK1E, KIAA0319L, CCKAR, PLP2, IL26, HERC2P3, NEUROG1, SOBP, FAM50A, CAMSAP1, EEA1, RAPSN, LAS1L, MLL4, HCRTR1, ARL15, TMBIM6, TCTN1, GPN2, FGF20, HCP5,
MLXIP, SEMA4A, SPAG4, C1orf116, FAS, BBS9, WDR45, NEURL1, HAUS7, PSG1, ME2, LOC100170939, LRAT, IQCE, MATCAP2, TSN, KIF24, GPR4, THAP3, UNC50, PLSCR3, MPIG6B, SUGP1, H2AP, PYGO1,
INTS3, USH2A, RBM48, CRB1, MC3R, TP63, TMSB10, SPATA1, PIK3R3, DNAJC13, THNSL1, GFOD3P, HPSE, BPI, TEX13A, LLPH, MYOZ3, FANCE, IL3, KDM5A, PCDHA3, RPL10A, CBLN1, ZNF41, DUSP21,
ZBTB3, H2BC14, ASIP, DRD2, HUWE1, BAZ1B, DLX4, RPS2, INSIG1, ZNF280A, RBFOX2, FBXO4, OLAH, RPL24, CBLB, SGCD, ANKRD2, DNAAF8, GATB, NAA11, EIF2AK1, HNRNPAB, GSDMB, PIGK, MICOS10P1,
TPH1, PAX7, KCNQ2, RBMXL2, GRIA4, THG1L, GPR75, PPP2R1B, RCC1, ARHGAP6, RAP2B, EPM2A, SRD5A3, IL2, CLEC16A, DOCK6, YAP1, OR7E19P, C14orf93, FTL, FSCN3, CBLC, HERC4, STEAP3, KCNA1

Down-regulated or lower (300):
ABCA2 ABCA6 ABI3BP ACTR10 ACTR1B ADAM2 ADAM30 ADISSP ADRA1A AGRN AGRP AK4 ANGEL1 AP4S1 AP5Z1 APH1B ARID5A ARR3 ARSF ASRGL1 ATAD2B ATF7 ATG4B AVL9 BANP
BCORL1 BHMT2 BOK BTG4 BTRC C14ORF56 C2orf72 CA5B CACNG5 CASP8AP2 CCDC134 CCNB2 CCNT2 CDK2 CDK4 CDYL CHRM2 CIC CINP CMKLR1 CNGB3 CNNM3 CNTN6 COPB2 CRTAM
CRYBB2P1 CSN2 CSPG4 CYB5R3 CYBB CYP4F12 CYTH4 DBP DCAF1 DCAF6 DDO DEPDC1 DHX16 DLX6 DOCK5 DYRK1A EFS EIF5 ELF1 ELP6 ENAH EP300 ESS2 EVX1 FANCI
FFAR2 FGL1 FHL5 FIP1L1 FNTB FRAT1 FRMD4A FUT5 GABRA6 GFI1 GIGYF2 GIPR GLB1 GNG13 GOLGA2 GP5 GP6 GPR25 GPRIN2 GSDME GSTA3 GUCA1B GUCY1A2 GYPE H2AX
H2BC15 H4C6 HCG26 HLCS HNRNPA0 HOXA3 HPS4 HS3ST3B1 HTR6 ICMT ID2B IGHG1 IL11 IL1RAPL2 IL36RN IL4 INF2 INKA2 IQCC IQSEC1 ITGA10 ITGB8 JMJD6 KCNA4 KCTD2
KIDINS220 KIF3C KLRF1 KRABD4 KRTAP1-3 KRTAP5-9 L1CAM L2HGDH LAMA5 LBR LCE2B LDHAL6B LEPROTL1 LFNG LHFPL2 LIMD1 LIMS2 LINC00474 LOC100131510 LOC100507424 LOC145678 LTBP3 LY6G5C MAEA MAN2B1
MAP1A MAP3K9 MAPKAPK5 MATN1 MAX MDC1 MEG3 MELTF MIA2 MIS18A MKKS MKRN7P MMP19 MRM1 MROH9 MRPL28 MT1F MTCH1 MTMR1 MYO7A MYT1 N4BP2L2-IT2 NAALADL1 NAGK NASP
NAV2 NBEAL2 NCAPH2 NFATC1 NGB NOS3 NOTCH1 NPHP4 NTAQ1 NUDCD3 NUP205 OAS2 ODF1 OR12D2 OR1F2P OR2H2 OR3A2 ORC6 OSM OTOF PAPPA PCNA PDGFB PDZD7 PEAK1
PHGDH PIAS1 PIGG PIK3R4 PITPNA PKM PKNOX1 PLK3 POFUT2 POLQ PPM1F PPP2R3C PPP2R5A PRAMEF11 PRB4 PRKACG PSMA5 PSMC3 PUS1 RAB3D REM1 RIC8B RIF1 RNLS RNPEPL1
RPL30 RPS10 RPS13 RUSF1 SAP18 SART3 SCN2B SELENOF SEMA4C SFT2D2 SIGLEC1 SIGLEC5 SLC30A10 SLC35B1 SLC45A2 SMAD7 SNRNP35 SOCS3 SON SOX14 SPG21 SRPK1 STAG1 SUPT6H SUV39H1
TACC2 TAF1 TAF2 TAS2R16 TBC1D22A TBC1D2B TBX10 TEDAR TESPA1 TFIP11 THAP7 TMEM214 TMEM238L TMEM50A TMEM94 TNFSF14 TNS4 TOP3A TOP3B TOR1AIP1 TP53 TP53AIP1 TRAFD1 TRAM2 TRMT61A
TRMT61B TRPM2 TSBP1 TSC22D2 TSEN34 TSPOAP1 TSR1 TUB TUBB4B TXNRD2 UCP3 ULK4 USP20 UTP14A VAV1 WDR33 WDR83OS WRNIP1 ZBTB43 ZBTB7C ZNF226 ZNF280B ZNF3 ZNF701 ZSWIM8
